# AE-79-LG46_0.1uM

Organism: Homo sapiens
Source: Harmonizome dataset NIBR DRUG-seq U2OS MoA Box Gene Expression Profiles
Set type: drug perturbation
Association: gene-drug perturbation associations by differential expression of gene following drug perturbation
Measurement: gene expression by RNA-seq

Dose=0.1uM, Gepirone (Novartis, 55191)

Increased expression (9):
- RHOG (ras homolog family member G)
- PPDPF (pancreatic progenitor cell differentiation and proliferation factor)
- PSMD12 (proteasome 26S subunit, non-ATPase 12)
- APRT (adenine phosphoribosyltransferase)
- AP2S1 (adaptor related protein complex 2 subunit sigma 1)
- TRMT112 (tRNA methyltransferase activator subunit 11-2)
- PHPT1 (phosphohistidine phosphatase 1)
- INTS4 (integrator complex subunit 4)
- DENND10 (DENN domain containing 10)

Decreased expression (4):
- JPT1 (Jupiter microtubule associated homolog 1)
- FNTA (farnesyltransferase, CAAX box, subunit alpha)
- PRRC2B (proline rich coiled-coil 2B)
- BTG2 (BTG anti-proliferation factor 2)

Link: https://pubchem.ncbi.nlm.nih.gov/compound/55191
